Perturbed factor: Atf4 (DataSet_11_009)
Organism: Mus musculus
Source: KnockTF
Method: differential expression after knockdown or knockout of a transcription factor or cofactor; direction is not given

Most changed genes, in the source's order (200):
Atf4, Atf5, Aars1, Grb10, Hba-a1, Scd1, Gars1, Nars1, Atp2a2, Sars1, Tnnc1, Eif2s2, Myl2, Tnnt1, Cfd, Myoz2, Gpx3, Angptl7, Aebp1, Tiam1, Nupr1, Hbb-b1, Iars1, Tceal5, Ptprf,
Wfs1, Herpud1, Mgst1, Pdk4, Dbp, Ca3, Eif4ebp1, Pdlim1, Tbx1, Nudt4, Fxyd6, Impact, Dkk3, Mlf1, Plekha2, Slc6a9, Sorl1, Ndufb5, Clic4, Cacna2d1, Cdkn1a, Csrp3, Bcl6, Ddit4, Sln,
Cyp2e1, Gng5, Cish, Fabp3, Ech1, Kcnc4, Rab15, Dusp8, Irs2, Tfrc, Socs2, Atp1a1, Phactr4, Cav1, Mt1, Ifitm2, Acly, Adcy2, Dguok, Mapkapk3, Ibtk, Bmal1, Dctn1, Akr1b1, Extl1,
Ndrg2, Acaa2, Zfp91, Tuba8, Dusp23, Reep1, Nup62, Egr1, Bgn, Ppp1r1a, Arih2, Actn2, Tex261, Odc1, Hadhb, Gps2, Gpx1, Cox8a, Srp14, Ube2g1, Alas2, Slc25a5, Arhgap24, Atp5po, Ccl21b,
Gas6, Oxct1, Angptl4, Per2, Satb1, Fos, Asb8, Ccdc3, Inmt, Ppargc1a, Fbxo32, Apod, Ndufs2, H19, Atp5pd, Ramp1, Pdgfa, Myh9, Cdo1, Slc25a39, Lsm12, Adrb2, Tceal8, Idh2, Rab5c,
Ddit4l, Per1, Slc38a2, Pcyt1a, Nenf, Gamt, Tmem50a, Fbxl4, Ephx2, Rps27l, Lrrc52, Aldh18a1, H3f3b, Nedd8, Uaca, Prkaa2, Rhbdl2, Lgals3, Timp4, Bckdhb, Hoxd10, Osbpl6, Hoxc9, Igfbp7, Atp1b2,
Slc7a5, Eif4ebp2, Fzd7, Hoxd8, Anxa5, Nfil3, Vtn, Chad, Lrrc8a, Usp47, Golga4, Hint3, Idh3a, Kpna3, Rab11fip5, Fnip1, Ak3, Cldn5, F2r, Hoxd9, Ncor1, Alpk3, Spon2, Camk1, Oaz1,
Selenbp1, Prkab2, Rras, Nle1, Polr2g, Ppia, Pon2, Ccl21a, Egf, Lgmn, Sec63, C1qtnf4, Mup3, Slc25a25, Serping1, Smad4, Kcnj12, 6430571L13Rik, Ptgr3, Ubl5, Dlat, Gpd1, Atp5mc1, Mrps28, Gpihbp1
